Organism: Homo sapiens
Source: Harmonizome dataset LINCS L1000 CMAP Signatures of Differentially Expressed Genes for Small Molecules
Set type: small molecule perturbation
Association: gene-small molecule associations by differential expression of gene following small molecule perturbation
Measurement: gene expression by L1000 assay

Increased expression (19):
- CXCL12 (C-X-C motif chemokine ligand 12)
- AQP3 (aquaporin 3 (Gill blood group))
- TFPI2 (tissue factor pathway inhibitor 2)
- 1060P11.3
- ITM2A (integral membrane protein 2A)
- TNFAIP3 (TNF alpha induced protein 3)
- GCH1 (GTP cyclohydrolase 1)
- SLC39A8 (solute carrier family 39 member 8)
- CXCL5 (C-X-C motif chemokine ligand 5)
- PIK3C2B (phosphatidylinositol-4-phosphate 3-kinase catalytic subunit type 2 beta)
- NEAT1 (nuclear paraspeckle assembly transcript 1)
- CST7 (cystatin F)
- DCLK1 (doublecortin like kinase 1)
- RPS27L (ribosomal protein S27 like)
- NPR3 (natriuretic peptide receptor 3)
- AGL (amylo-alpha-1,6-glucosidase and 4-alpha-glucanotransferase)
- THAP11 (THAP domain containing 11)
- MAP7 (microtubule associated protein 7)
- NRCAM (neuronal cell adhesion molecule)

Decreased expression (23):
- ALOX5 (arachidonate 5-lipoxygenase)
- ANXA3 (annexin A3)
- CCND1 (cyclin D1)
- DKK1 (dickkopf Wnt signaling pathway inhibitor 1)
- DUSP6 (dual specificity phosphatase 6)
- EGR1 (early growth response 1)
- EPHA3 (EPH receptor A3)
- ESR1 (estrogen receptor 1)
- FOSL1 (FOS like 1, AP-1 transcription factor subunit)
- HOXB6 (homeobox B6)
- IGF2BP3 (insulin like growth factor 2 mRNA binding protein 3)
- IGHM (immunoglobulin heavy constant mu)
- KIF5C (kinesin family member 5C)
- NLGN4X (neuroligin 4 X-linked)
- PHLDA2 (pleckstrin homology like domain family A member 2)
- SNAP25 (synaptosome associated protein 25)
- SOX9 (SRY-box transcription factor 9)
- SPP1 (secreted phosphoprotein 1)
- TCL1A (TCL1 family AKT coactivator A)
- TLR4 (toll like receptor 4)
- TNS3 (tensin 3)
- VSNL1 (visinin like 1)
- WASHC4 (WASH complex subunit 4)

Set: BRD-K05104363_PD-184352_HS578T_3_h_0.04_um
